Set: RXFP1 knockdown 96h MCF7
Species: Homo sapiens
Database: Enrichr library L1000 Kinase and GPCR Perturbations
Set type: genes differentially expressed after knockdown, knockout, mutation or overexpression of the named gene
Resource: https://clue.io/

Up-regulated or higher (300):
ABITRAM, ACACB, ACTL7A, ACTL7B, ADIPOR1, ADORA1, ADRA1D, ADRA2C, AGFG1, AGPAT4, AKAP13, AMBRA1, APOO, ARFRP1, ARHGEF2, ASAH1, ASCC3, ASCL1, ATXN7L1, B9D2, BAIAP3, BCORL1, BEST1, BHLHE40, BICRAL,
BMP2K, BTNL3, CA5BP1, CABP2, CACNA1G, CANT1, CBR1, CCDC70, CCDC9, CCDC90B, CCL23, CCNA1, CCZ1, CD209, CD3G, CDH20, CDKL5, CDX4, CEP152, CEP164, CEP43, CFAP74, CHRM3, CHST3, CLDN14,
CLDN18, CLEC3B, CNTFR, CNTN1, CRTC1, CSH1, CSH2, CST8, CYP2B7P, CYTIP, DDX4, DGUOK, DNAJB2, DPY19L1P1, DTX2, DTX2P1-UPK3BP1-PMS2P11, DUX4L8, DYNLT3, EEF1A1, EEIG1, EIF2B5, EIF3M, ENTPD6, EPB41L4A-DT, ERCC2,
ESRRG, FCGR1A, FDFT1, FGF8, FNDC11, FNDC4, FOSL2, FOXD2, FOXD3, FPGT, FSHB, G3BP1, GALR2, GATA1, GCHFR, GFER, GFRA2, GGCX, GHRHR, GJA3, GJD2, GMPPA, GNRH2, GOT1, GPATCH8,
GPR27, GPR68, GPR85, GRIN2D, GSTM5, GUCA1A, GUCY2F, H1-1, H2AC18, H2BC11, H2BC12, H2BC12L, H4C7, HAS1, HCG9, HDAC2, HDLBP, HEXA-AS1, HIVEP3, HOXA5, HOXD9, HR44, HRC, HSD17B6, IGF2-AS,
IGLL1, INE1, INSIG1, IQCK, IRGC, KCNH1, KCNJ9, KCNQ1DN, KCNQ4, KLC2, KRAS, KRT17, KRT19P2, LCN1, LHX5, LINC00260, LMX1B, LOC100130741, LOC100131532, LOC220077, LOC440792, LRIT1, LRRTM2, MACF1, MAFK,
MAP3K19, MARCHF5, MARF1, MAU2, MCOLN1, ME2, MED16, MED24, MEF2D, MEOX1, MEX3D, MGAT5, MIA, MOSPD2, MPIG6B, MRNIP, MRTFA, MTG1, MTSS2, NAA11, NAGLU, NCAM2, NCOR2, NDOR1, NFIL3,
NOS1, NOS3, NOTCH3, NOVA2, NPR2, NR3C1, NT5M, NYX, OCEL1, OGDHL, OPA3, OPN1SW, OR2F1, OXA1L, OXT, P2RX3, PACSIN3, PADI2, PALM, PCDH12, PCDHA3, PCDHA5, PCOLCE2, PDGFB, PDHX,
PGK2, PI4K2A, PIK3C3, PIP4K2C, PLA2G1B, PLCB3, PLEKHA8P1, PLEKHG3, POM121L2, POU4F3, PPP1R13L, PPP2R5A, PPP2R5E, PPY2P, PRDM8, PRKCG, PRKCZ, PRSS23, PSPN, PTEN, PTGER1, RAB2A, RAI1, RARB, RASA3,
RBP4, RBPJ, RFX1, RHOBTB2, RORA, RPL23AP7, RPL32, RPL7, RPLP0, RPS10, RPS18, RPS2P45, RPS3A, RPS6KB2, RXYLT1, S100G, SAP30L, SEPTIN6, SETD5, SIGLEC5, SIGLEC9, SLC18A3, SLC26A1, SLC38A12, SLC6A11,
SLC6A7, SLC7A4, SLPI, SMIM14, SNX15, SOCS3, SOX1, SSTR5, ST8SIA2, STK25, STN1, SUSD6, TAF7L, THAP3, THRA, TIAM2, TLE6, TNFRSF14, TNIP3, TNXB, TOMM22, TOPBP1, TPPP, TREH, TSPAN15,
TSPYL1, TTLL7, UAP1, UTP14A, VAMP4, VPREB1, VPS11, VRK3, WDR25, WDR44, WRNIP1, XYLB, YIPF2, ZBTB7B, ZC3H7B, ZER1, ZFAND6, ZIM2, ZMAT5, ZNF324, ZNF335, ZNF35, ZNF780B, ZNF839, ZXDC

Down-regulated or lower (300):
ABO ACSL6 ADGRA2 ADGRF1 ADH5 ADRA1A AFF2 AIPL1 ALDOAP2 ALDOC AMPD3 ANKRD34C ANKRD53 AOX1 AP1S1 APOC4 ARHGEF26 ARMCX2 B3GNT3 BCKDK BMP15 BMP6 BPI BTN2A3P C8A
C8B CADM4 CAMK1G CAPN10 CARS1 CCAR2 CCDC28B CCDC87 CCL24 CDH8 CDKN2B CDR2 CEMIP2 CENPB CHMP4A CHRNB3 CISD1 CLSTN2 CNOT2 COL4A3 COLEC10 COPS6 CPS1-IT1 CPT1A CRISP1
CRYBB2P1 CTNNAL1 CUL3 CXADR CYP2C9 CYP2U1 DCLK2 DDR1-DT DEFB126 DIAPH2-AS1 DLD DLGAP2 DLK2 DNAJC4 DNM1 DNM2 DRG1 EFS EMC1 EOGT EPM2A ERC2-IT1 ESD ETV2 F10
F2RL3 FABP2 FAM186A FANCG FBXO40 FEN1 FGF5 FHL3 FOXE3 G6PC2 GABRA4 GAD2 GAS8-AS1 GDF3 GINS1 GNAI1 GNL3LP1 GP6 GPATCH2L GPR135 GPR75 GRIN2B GRM7 GSC2 GSN-AS1
HACD3 HGH1 HMG20B HMGN5 HNRNPUL2 HOMER2 HOXB9 HSD17B11 HYDIN IFNA10 IFNA14 IFNA4 IFNA7 IFT46 IL3 ISCA1 ITIH4 JPT2 KIAA0509 KIR3DS1 KLF11 KMT2D KNG1 KRT32 KRT35
KRTAP2-4 KRTAP4-7 LBR LCMT2 LINC00574 LOC100131510 LOC100506168 LOC441601 LOC647070 LOC729164 LRP5L LRRC40 LRRC41 LRRC75B LRRFIP2 MAGOH2P MAGT1 MAP3K3 MAP4K2 MAP4K5 MASP2 MCHR1 MCM3AP MED14 MED6
MEG3 MGAT4B MGC2889 MLEC MPP3 MRE11 MS4A5 MTMR8 MYO3A MYRF N4BP2L2-IT2 NALF1 NCOR1 NDUFS2 NECTIN3 NIN NIT2 NPAT NPEPL1 NPFFR1 NR2C1 NSUN7 NTSR1 NUP205 NXPH3
NYNRIN OMD OR11A1 OR12D3 OR1A1 OR5I1 OR6A2 OR7E156P PAPOLG PAX2 PCDHB17P PCDHGA11 PCMT1 PDE1C PDE9A PDIA4 PDXDC1 PDZD7 PGAP2 PGRMC1 PHAF1 PHLPP1 PNN POLM PPIL2
PPP1R16B PRDM5 PRKACG PRO2012 PRSS1 PSMC2 PSMC3 PSME1 PTGS2 PVT1 RAB11FIP3 RAC1 RAD54B RASAL2 RBM28 RFX3 RND3 RNF41 RPGRIP1 RPIA RPL23 RPS6KA4 RRH RS1 RTF1
SARDH SART1 SCIN SCN11A SCUBE3 SEMA3C SENP2 SEPTIN8 SETD4 SGCB SIRPB1 SIRPG SLC10A3 SLC17A4 SLC19A4P SLC22A11 SLC22A2 SLC25A30 SLC25A40 SLC34A1 SLC8A1 SMR3A SNRNP27 SOS2 SPACA1
SRD5A1 STAT5B STK38 SUPT6H SYN3 TAAR2 TAAR3P TAS2R13 TAS2R4 TBC1D17 TCF3 TEX13B THRB TIPRL TLK2 TMEM109 TMEM238L TMSB15A TNP2 TOGARAM1 TRABD TRAK2 TRAPPC3 TRAV8-3 TRMT13
TRMT9B TSHZ2 TSPY1 TTBK2 TTTY14 TUB TUBA8 TUBGCP5 TWF2 UBE2D1 USP29 USP39 USP49 UTY VANGL1 WDR43 WDR45B WNT10B YY2 ZHX3 ZIC4 ZMYM4 ZNF154 ZNF41 ZNF550
